# pentetrazol-5508

Organism: Homo sapiens
Source: Harmonizome dataset CMAP Signatures of Differentially Expressed Genes for Small Molecules
Set type: small molecule perturbation
Association: gene-small molecule associations by differential expression of gene following small molecule perturbation
Measurement: gene expression by microarray

Increased expression (99):
AHI1, AHSP, ANGEL2, AOX1, APBB2, APOE, ARG1, ASPH, ATG16L1, BMP8B, C22orf46P, CCNK, CDH10, CEP164, CLGN, COL14A1, CYP17A1, DENND5B, DSC3, DTNA, ENO3, ERG28, FHL1, FLJ11292, GAL,
GMPR, GNAT2, GREM2, HBB, HLA-DOA, HLA-G, HOXA2, IFI6, IFIT1, IFITM1, IFT38, IL9R, JHY, KRTAP4-7, LAPTM5, MAF, MAP3K8, MDM4, MRTFA, MST1, MTHFR, MTSS1, MYT1, NF1, NF2,
NOVA2, NPAS1, NR2F1, NRIP3, NUP88, OSMR, PCDHA6, PDLIM7, PIGC, PIK3IP1, PLAC4, PLAT, PLCE1, PLEKHB1, PLEKHS1, PLK4, POU4F2, PPP2R5B, PTGER3, RNF17, RUFY3, RUNDC3A, SDC3, SIGLEC6, SKI,
SLC35E2A, SLC7A9, SOS2, SOX21, SP100, STK17A, TAPBP, TBX10, TBX2, TCP11, TCP11L1, TDRD12, TPK1, TRMT9B, UTP14A, WHRN, XIAP, YWHAH-AS1, ZFP36L1, ZFP36L2, ZFPL1, ZNF235, ZNF862, ZYX

Decreased expression (98):
AAAS AFF4 ALG12 ARHGEF5 ARMC7 BAHD1 BMAL2 BMERB1 BTBD2 CAPN5 CBX4 CCT6B CD83 CEBPA CHST7 CLEC4E CNR2 COL9A2 CRELD1 DGKE DHRS11 DNAJB2 ELP3 ELSPBP1 FAM131A
FBRS FBXW7 FCHO1 FURIN GNL1 GPX2 GTF2A1 GTF3C5 H3C8 HMOX1 HSD17B11 HSPA2 IL15RA INPP5E IRF6 ITPKB KCNF1 KDM5C KIAA0894 KMT5A KRI1 LAX1 LSM14B MBTPS2 MDK
MSI1 MUL1 NECTIN3 NRGN NT5DC3 OR7E156P PIGL PIK3R5 PKN1 PLEKHO1 PLIN3 PPIP5K1 PRRG4 PRSS8 PTK6 R3HCC1L RAB3A RAB5B RASA2 RFTN1 RNF121 RNF123 RPAP2 RPL13P5 SCAMP4
SCGB2A2 SEMA4A SGTA SIRT6 SLC2A6 SLC39A1 SLC44A1 SMYD3 THBS3 TKFC TMEM62 TNKS2 TNNT1 TRAPPC6A TRMU TRPC4AP TUT1 UAP1L1 UBE2O UGGT2 VPS39 WDR62 WDR76
